Set: Mixed Tailing Tut3 Tut5 GSE115529 1
Species: Homo sapiens
Database: Enrichr library RNAseq Automatic GEO Signatures Human
Study: GSE115529
Set type: genes differentially expressed between conditions of a GEO RNA-seq study

Up-regulated or higher (250):
ARL5A, APOL6, SARS1, POLDIP2, NSMF, PDHX, DAP3, RBM3, SIKE1, IER3, PITRM1, IDH1, COTL1, BLTP2, CAPN2, IL6ST, EFEMP1, UBE2E2, NQO1, ZMPSTE24, ARHGAP18, HDGF, RCN2, LAMP1, EPRS1,
ATP1B1, ITGB1, TENT4B, GSTCD, VPS26A, MTRR, PCMTD1, EHBP1L1, DSG2, ACSL5, KMT5A, NUP155, RCC1, CMTM6, CCPG1, HMMR, ALPK2, PRKAR1A, UBA6, P3H1, SLC25A24, MALT1, EIF2S2P4, SNRNP48, IARS2,
LEPR, NDUFAF3, ADAM9, PRPF40A, HSP90AA1, SQLE, CHRAC1, EIF2B1, LAMC1, LTBR, PTP4A2, FDFT1, NEDD9, ANKRD33B, BROX, CAP1, LARS1, UBQLN1, TEX19, FLOT1, TPX2, USO1, HMGCR, ASPH, RAB31,
PRPSAP2, CAPRIN1, PRC1, NPTN, GARS1, ASCC3, SGPL1, PI4K2B, MAPK1, PAPSS2, DAP, SRP72, TRIP11, MKNK2, SSRP1, COPB2, PRR13, TMCO1, ARHGEF12, GRB2, UAP1, U2SURP, GNPTAB, MTDH, APH1A,
TOMM34, SDC4, COX6A1, KTN1, ABRAXAS2, GOLM2, CORO1C, IFRD1, KDELR3, DNAJB4, ME2, VCL, EFCAB14, IDE, SH3D19, RAB18, CANX, LRRC8D, TMX3, P3H4, TRIM6-TRIM34, TPM4, SLC2A3, CARS1, ATP6V1A,
NEU1, PSMB2, KCTD20, WARS1, LAPTM4B, UBASH3B, SHC1, CKAP4, TARS1, CCDC25, SEL1L3, P4HB, PLS3, ACOX1, GNG12, SLC4A7, CERS2, SARNP, DNAJC10, TPD52L2, TIMP2, ME1, PSMD2, PLAC8, XPOT,
KIAA0930, TOP2B, PJA2, RAB8B, ADAM10, SORT1, PIEZO2, PTPN11, NXPE3, DST, STS, TAPBP, SENP5, ACLY, TBC1D5, SBDS, OSTM1, HSPA4, ANP32E, UBE2S, SQSTM1, LONP1, TMED10, SLC16A6, CDK6,
COLGALT1, HSP90AB1, SLC39A1, ADSS2, ANTXR1, SPTBN1, MYO10, OSMR, MYOF, PSAT1, MSN, LIPA, OASL, PLOD1, APEH, PRDX1, IQGAP1, TTL, PHTF1, ITGAV, EIF4G1, TMEM123, H2AC20, SRD5A1, DNAJB6,
MYL12A, AC090094.1, IDI1, IFNAR1, P4HA1, PTGFRN, LMBRD2, MAPK6, NCAPD2, SDCBP, FKBP1A, PHKB, CDK2AP1, MPC2, SURF4, EIF3C, TRAM1, FURIN, IRAK1, AZIN1, GCLC, CMPK1, TMEM263, PGM2L1, VMP1,
TENT4A, CTSZ, MTHFD2, WDR1, AP3D1, ITGA3, FTL, PIR, FBXO33, GALNT4, NRDC, CSNK1G2, NEFH, MYO1C, REEP3, HNRNPC, WASHC5, NCS1, OLR1, CLIC4, WWTR1, KLHL5, SEC23A, ACSL4, ETV5

Down-regulated or lower (250):
AASDHPPT, ACTG1, ADAMTS6, ADARB2, ADGRD1, ADNP2, AGPAT5, AHNAK2, AKT2, AL358113.1, AMER1, ANO2, AP2M1, ARF4, ARHGAP21, ARID5B, ARL6IP1, ATL3, ATP1B3, ATP5MC1, ATP5MC3, ATP5MF, BMP2, BTF3L4, C4orf46,
C5orf63, CACNB2, CCN5, CCNE2, CDC25A, CDC42SE2, CDK1, CEP20, CGA, CH17-431G21.1, CKB, CKMT1A, CLDN12, CLTCL1, COL1A1, COL4A2, COL4A5, COX7B, CPOX, CRABP2, CRLF3, CRYAB, CTAG1A, CTC-435M10.3, CTD-3074O7.11,
CTSF, CUTA, CUX1, CXXC5, CYCS, DAB2, DCAF16, DDX6, DIO2, DISP1, DLG2, DMAP1, DNAJC15, DPM3, DSEL, DUSP16, DUSP2, ECEL1, EEF1A1, EEF1B2, ELP1, EMP2, ERLIN2, ETNK1, FAM91A1,
FGFR3, FMC1-LUC7L2, FNDC3A, FSTL3, GABARAP, GAN, GDAP1, GNG5, GPNMB, GUCY1A2, GXYLT2, HAGHL, HBA1, HERPUD2, HIF1AN, HIPK3, HLA-A, HLA-C, HMGN2, HSPG2, IFNGR1, IGSF8, INPP5A, INSL4, KLF4,
KLHL13, KRAS, KRTCAP2, LAMA1, LATS2, LGALS1, LPCAT1, MAFK, MAPK4, MC1R, MET, MFN2, MISP, MN1, MSH6, MSLN, MT-CO2, MT-CO3, MT-CYB, MT-ND3, MTRNR2L1, MTRNR2L10, MTRNR2L12, MTRNR2L4, MTRNR2L6,
MTRNR2L8, MTURN, MYLK3, NAP1L1, NDUFA13, NEMP1, NGDN, NLK, NPR3, NR3C1, NR4A3, PABIR2, PALMD, PAM, PAQR4, PAWR, PDCD4, PDE3A, PDE4D, PEG10, PIK3C2B, PLCG2, PLEKHG3, PLK2, PLXNA2,
PPARGC1A, PPIF, PPP1R3C, PPP1R9A, PPP2R1B, PRSS21, PRSS23, PRSS56, PTEN, PTP4A1, PXDC1, PZP, RAPGEF2, RHOB, RHOBTB1, RIMKLB, RNF4, ROCK2, RP11-1035H13.3, RP11-1415C14.3, RP11-235E17.2, RP11-51F16.8, RPL11, RPL13A, RPL15,
RPL17, RPL18, RPL18A, RPL21, RPL23, RPL26, RPL27A, RPL32, RPL34, RPL35, RPL36A, RPL37, RPL39, RPL6, RPL7, RPL8, RPLP1, RPS13, RPS15, RPS15A, RPS16, RPS17, RPS18, RPS19, RPS27A,
RPS3, RPS3A, RPS4X, RPS6, RPS7, SAMM50, SCAMP3, SEMA3C, SEMA6D, SESN3, SFXN1, SGK1, SH3RF1, SIK2, SLC25A6, SLC26A6, SLC41A3, SLF1, SMYD5, SORBS2, SPECC1, STMN1, STOX2, TBC1D3C, TCIM,
TET1, THBS1, TIMM17A, TIMP3, TLL1, TM4SF1, TMEM129, TMEM147, TNNT1, TNRC6B, TOP1MT, TPPP, TRIM28, TRIM29, TSHZ2, UPF3B, UQCR10, UQCRC2, USH1C, ZMYND11, ZNF629, ZNF644, ZNF652, ZNF831, ZXDB
